# CPC005 PC3 24H-periplocymarin-10.0

Organism: Homo sapiens
Source: Enrichr library LINCS L1000 Chem Pert
Set type: genes differentially expressed after treatment with a drug or compound
Resource: https://clue.io/

Up-regulated or higher (169):
AMDHD2, GRM5, TPGS2, UGGT1, PLPBP, DHTKD1, ARHGAP35, GZMA, KRT14, H4C4, RAP1GAP, CHMP1B, APOE, MELK, ERLIN1, KRT31, SNRPD1, CLDN7, HEMK1, CCNC, TPI1, DSG2, EPS15, SERPINB2, ARHGAP33,
AP2S1, ITGA2B, ZNF148, CCND3, PHKB, ARRB2, EMC7, RNASE3, ABHD2, DCTN2, C11orf71, H2AC11, H2BC4, CACNG5, UCP3, ESR1, UBE2C, JPT2, EHD1, SGF29, GRIN2A, GAPVD1, CACNG4, CCDC81, GSTT4,
ATP1A1, ADCYAP1, CFH, ERAP1, ATXN10, SYK, ITCH, TNK2, TGFB2, USP29, MAGEB2, AIMP2, COL1A1, PWP1, COL6A1, NOX1, RPL3, RHO, PSMA2, FRY, COPZ2, CETN1, RNGTT, PRCP, EDEM3,
ARHGEF6, NABP1, ZNF174, DUSP1, POU5F1P4, BICD1, ARID5B, ARC, APOO, GPR107, BCL6, TAF4, PCNX1, RAD51C, CPEB3, DUSP3, C6orf62, EN1, EEF1E1, HOMER2, COPS8, EBF2, CEP76, PRELP, HIPK3,
RPAIN, MYOZ2, CHD8, PNP, DPM2, PKP3, ZNF107, CCDC59, APOOL, EID1, CYLD, GREM2, ZNF16, EPB41L3, DIP2C, SHCBP1L, LAP3, AGO2, PGRMC1, HFE, RPL28, RAB11A, CEACAM1, GABRA3, ADGRA3,
PTPRF, CCND2, ELAVL1, NHLRC2, SNAPC5, CIB2, HTT, EVL, CALD1, TAF1A, ARHGAP28, TSKU, ATP11A, DOCK9, ATP5F1D, CAPN10, PKP1, POLR1C, NOS3, DPY19L1, HNF4A, ZNF512B, CDC42, DUS4L, CREB1,
EGF, UBQLN2, CDH6, RAD50, CNPY2, FUT3, HCK, AQP1, S100A6, CASP10, HNF4G, TBXA2R, HERC4, EDA, GK2, GTF2H2B, BAP1, CERS4, FKBP1A

Down-regulated or lower (111):
- CAD (carbamoyl-phosphate synthetase 2, aspartate transcarbamylase, and dihydroorotase)
- BICD2 (BICD cargo adaptor 2)
- CCNK (cyclin K)
- ALDH9A1 (aldehyde dehydrogenase 9 family member A1)
- SLC75A1 (solute carrier family 75 member 1)
- SOD2 (superoxide dismutase 2)
- PIK3R4 (phosphoinositide-3-kinase regulatory subunit 4)
- FRMPD4 (FERM and PDZ domain containing 4)
- HBQ1 (hemoglobin subunit theta 1)
- APOL5 (apolipoprotein L5)
- CCN2 (cellular communication network factor 2)
- SPINK2 (serine peptidase inhibitor Kazal type 2)
- DDX4 (DEAD-box helicase 4)
- NQO2 (N-ribosyldihydronicotinamide:quinone dehydrogenase 2)
- HDAC6 (histone deacetylase 6)
- IGFBP6 (insulin like growth factor binding protein 6)
- BBLN (bublin coiled coil protein)
- DNAH3 (dynein axonemal heavy chain 3)
- METTL4 (methyltransferase 4, N6-adenosine)
- APRT (adenine phosphoribosyltransferase)
- ABCC8 (ATP binding cassette subfamily C member 8)
- APBB2 (amyloid beta precursor protein binding family B member 2)
- CCR1 (C-C motif chemokine receptor 1)
- CSNK1A1 (casein kinase 1 alpha 1)
- HAND2 (heart and neural crest derivatives expressed 2)
- CANT1 (calcium activated nucleotidase 1)
- ADAM23 (ADAM metallopeptidase domain 23)
- COL4A3 (collagen type IV alpha 3 chain)
- TMCO1 (transmembrane and coiled-coil domains 1)
- EPB41L1 (erythrocyte membrane protein band 4.1 like 1)
- CLEC2B (C-type lectin domain family 2 member B)
- DBI (diazepam binding inhibitor, acyl-CoA binding protein)
- IGF2R (insulin like growth factor 2 receptor)
- IL6 (interleukin 6)
- NPRL2 (NPR2 like, GATOR1 complex subunit)
- ATP9A (ATPase phospholipid transporting 9A)
- NOC2L (NOC2 like nucleolar associated transcriptional repressor)
- GAS2 (growth arrest specific 2)
- CEBPB (CCAAT enhancer binding protein beta)
- PFKL (phosphofructokinase, liver type)
- ALDOA (aldolase, fructose-bisphosphate A)
- SQLE (squalene epoxidase)
- TJAP1 (tight junction associated protein 1)
- JUN (Jun proto-oncogene, AP-1 transcription factor subunit)
- KDR (kinase insert domain receptor)
- CENPC (centromere protein C)
- ADO (2-aminoethanethiol dioxygenase)
- JMJD7 (jumonji domain containing 7)
- ACAT1 (acetyl-CoA acetyltransferase 1)
- ALPK3 (alpha kinase 3)
- CD80 (CD80 molecule)
- ATP2B3 (ATPase plasma membrane Ca2+ transporting 3)
- RNASEH2A (ribonuclease H2 subunit A)
- TRIM2 (tripartite motif containing 2)
- PRR5 (proline rich 5)
- RUVBL1 (RuvB like AAA ATPase 1)
- SLC38A6 (solute carrier family 38 member 6)
- CSPG4 (chondroitin sulfate proteoglycan 4)
- SRPK3 (SRSF protein kinase 3)
- DECR2 (2,4-dienoyl-CoA reductase 2)
- LPGAT1 (lysophosphatidylglycerol acyltransferase 1)
- ABCG1 (ATP binding cassette subfamily G member 1)
- RASA1 (RAS p21 protein activator 1)
- PLSCR2 (phospholipid scramblase 2)
- ADAM20 (ADAM metallopeptidase domain 20)
- DAG1 (dystroglycan 1)
- COPB2 (coat protein complex I subunit beta 2)
- XRCC4 (X-ray repair cross complementing 4)
- SNHG20 (small nucleolar RNA host gene 20)
- SRC (SRC proto-oncogene, non-receptor tyrosine kinase)
- BNC2 (basonuclin zinc finger protein 2)
- GOLGA7 (golgin A7)
- CLEC1B (C-type lectin domain family 1 member B)
- CA4 (carbonic anhydrase 4)
- BNIP3L (BCL2 interacting protein 3 like)
- DAGLA (diacylglycerol lipase alpha)
- EVA1B (eva-1 homolog B)
- HEG1 (heart development protein with EGF like domains 1)
- LYRM1 (LYR motif containing 1)
- RFX5 (regulatory factor X5)
- ADCK2 (aarF domain containing kinase 2)
- CHTOP (chromatin target of PRMT1)
- GNA12 (G protein subunit alpha 12)
- MAP4K4 (mitogen-activated protein kinase kinase kinase kinase 4)
- CACNB2 (calcium voltage-gated channel auxiliary subunit beta 2)
- CDK7 (cyclin dependent kinase 7)
- ENTPD2 (ectonucleoside triphosphate diphosphohydrolase 2)
- PLS1 (plastin 1)
- TMEM109 (transmembrane protein 109)
- LOC100170939
- RPAP1 (RNA polymerase II associated protein 1)
- AJAP1 (adherens junctions associated protein 1)
- HDAC4 (histone deacetylase 4)
- LIMK2 (LIM domain kinase 2)
- CCDC144A (coiled-coil domain containing 144A)
- ERC2 (ELKS/RAB6-interacting/CAST family member 2)
- ALX4 (ALX homeobox 4)
- BHLHE40 (basic helix-loop-helix family member e40)
- NOSIP (nitric oxide synthase interacting protein)
- PCM1 (pericentriolar material 1)
- PLSCR4 (phospholipid scramblase 4)
- CTLA4 (cytotoxic T-lymphocyte associated protein 4)
- ATXN7L1 (ataxin 7 like 1)
- CFAP45 (cilia and flagella associated protein 45)
- GAR1 (GAR1 ribonucleoprotein)
- EML3 (EMAP like 3)
- CTSE (cathepsin E)
- DOC2B (double C2 domain beta)
- SIRAL2 (SIR2 antiphage like 2)
- FBXO38 (F-box protein 38)
- KCND3 (potassium voltage-gated channel subfamily D member 3)
